Organism: Homo sapiens
Source: Enrichr library LINCS L1000 Chem Pert
Set type: genes differentially expressed after treatment with a drug or compound
Resource: https://clue.io/

Up-regulated or higher (48):
- ABCE1 (ATP binding cassette subfamily E member 1)
- ADAMTS7 (ADAM metallopeptidase with thrombospondin type 1 motif 7)
- AKR7A3 (aldo-keto reductase family 7 member A3)
- ANKRD27 (ankyrin repeat domain 27)
- ANKRD36BP2 (ankyrin repeat domain 36B pseudogene 2)
- ARHGAP28 (Rho GTPase activating protein 28)
- ATP5MJ (ATP synthase membrane subunit j)
- BTN3A1 (butyrophilin subfamily 3 member A1)
- C6orf47 (chromosome 6 open reading frame 47)
- CA12 (carbonic anhydrase 12)
- CALU (calumenin)
- CDK2 (cyclin dependent kinase 2)
- CHIC2 (cysteine rich hydrophobic domain 2)
- CIB2 (calcium and integrin binding family member 2)
- CIC (capicua transcriptional repressor)
- CIZ1 (CDKN1A interacting zinc finger protein 1)
- CLTA (clathrin light chain A)
- COL4A3 (collagen type IV alpha 3 chain)
- COL5A1 (collagen type V alpha 1 chain)
- CYP2D6 (cytochrome P450 family 2 subfamily D member 6 (gene/pseudogene))
- DAXX (death domain associated protein)
- DEGS1 (delta 4-desaturase, sphingolipid 1)
- EP400 (E1A binding protein p400)
- ETS2 (ETS proto-oncogene 2, transcription factor)
- FCAR (Fc alpha receptor)
- FERMT2 (FERM domain containing kindlin 2)
- FUT9 (fucosyltransferase 9)
- HROB (homologous recombination factor with OB-fold)
- HSPH1 (heat shock protein family H (Hsp110) member 1)
- ITGB5 (integrin subunit beta 5)
- JPT2 (Jupiter microtubule associated homolog 2)
- KAT7 (lysine acetyltransferase 7)
- KHDRBS3 (KH RNA binding domain containing, signal transduction associated 3)
- NOTCH1 (notch receptor 1)
- NPEPL1 (aminopeptidase like 1)
- OXCT1 (3-oxoacid CoA-transferase 1)
- PNOC (prepronociceptin)
- PRY (PTPN13 like Y-linked)
- PSME2 (proteasome activator subunit 2)
- REEP4 (receptor accessory protein 4)
- RPA1 (replication protein A1)
- RPN1 (ribophorin I)
- SMYD3 (SET and MYND domain containing 3)
- STAT5B (signal transducer and activator of transcription 5B)
- TFDP1 (transcription factor Dp-1)
- TP53 (tumor protein p53)
- WASF3 (WASP family member 3)
- ZNF586 (zinc finger protein 586)

Down-regulated or lower (9):
CAPG, HLA-DRA, HEMK1, RMC1, ENDOU, COPB2, LSM14A, AVEN, CHEK1

Gene list: CPC006 VCAP 24H-vx-680-10.0
